Organism: Homo sapiens
Source: Enrichr library LINCS L1000 Chem Pert
Set type: genes differentially expressed after treatment with a drug or compound
Resource: https://clue.io/

Up-regulated or higher (66):
NOL7, LILRB3, CLN8, LIG3, ALDH1A3, ULK2, COL4A3, RAD50, ADA, SEC22A, ARHGEF10, ABCA5, SRC, ARHGAP28, ATP2B4, KNL1, SFN, CEP85, ATN1, LDHC, PLXNB1, PDE4A, FOXM1, EPB41L1, SLC29A1,
CRHR2, CCKAR, UTP25, BNIP3, NRXN3, PSIP1, TAPBPL, ATXN2L, ART3, ADRA1A, CNPPD1, RPL31, CD86, PODXL, RAB11B, ABCA6, PLSCR2, MTF2, GAS2, ADAMTS8, SLC38A7, ATRAID, POLR3F, ASPN, SERPINA6,
SERPINB3, BEST2, CYP1A2, PPP2R5B, POP5, ZNF83, IL16, PAPPA2, EIF4E, NEMP1, SLC38A6, SLC30A10, RFX1, INHBE, CD8A, EGF

Down-regulated or lower (129):
BTK, LAMA3, FUBP1, BMS1, ATG9A, ATP2B1, ANAPC5, ZNHIT6, PLA2G4A, BECN1, CSTF1, FBXO9, EMC9, IMPDH1, CAV2, HARS1, GNAS, RBM15B, CXCR4, NSUN6, ELK4, CCNL1, ENDOU, HMGCR, GTF3C2,
PPIE, KRIT1, QKI, EHMT1, RALA, PSME2, ARHGAP11A, INHBA, FLT1, GCLC, PROM1, CAPG, FLOT1, SQOR, TMEM109, IL1R1, GMNN, RXYLT1, PIN1, CAMK2A, OXA1L, COPS8, CCL5, CRCT1, ZNF586,
ADAM5, AKAP7, NFE2L2, ARHGAP33, DRD1, DDX4, DBP, TAF4, DCAKD, SUGCT, PGAP4, LIN7A, CAB39, DDT, ABCG1, CTNNA1, PGRMC1, ABR, CSGALNACT2, EBF2, DTX2, AKAP13, CACNB1, ADSL, MINDY1,
ATP2C1, CALCRL, C2CD5, EBP, ZNF783, RAB3GAP1, KRT5, CHRNG, SUB1, ZNHIT2, CAMK2B, ARFGEF1, PRB1, CRY2, DLEC1, ADSS2, KHDC4, FRZB, APOOL, HLTF, ALOX5AP, DDX28, WASHC4, CYB561, CASP5,
INPP1, TPD52L2, ELK1, C2, CBX6, WIPF2, NALF2, HNRNPH2, DGCR6L, CRLF3, EN1, TXNL4B, POLB, MTCL1, TIMM17B, DDX19A, DSP, ADAMTS9, LSR, ADCY9, DOCK6, DMP1, ARHGAP35, H2BC8, DNAJC2,
HIVEP2, ADRB2, CADM4, CAPN10

Gene list: CPD001 MCF7 24H-ketotifen fumarate-10.0
